VU-0414833-2
Homo sapiens, Enrichr library LINCS L1000 Chem Pert Consensus Sigs

Set type: genes differentially expressed after treatment with a drug or compound
Resource: https://maayanlab.cloud/sigcom-lincs/#/Download

Up-regulated or higher (250):
HLA-C IRAK1 PKIA ETV5 DCAF7 CIAPIN1 PIGF KANK2 CCDC86 KPNB1 NFATC3 IFITM2 NIP7 NEK7 FHOD3 CARD8 EIF2AK2 TXNL4B LAMA4 CDH11 MLPH HOPX G0S2 S100P EPS8
AKAP12 HOXC6 HIP1 GPX1 GDF15 TFPI ASCL1 SGCE SLC1A1 LMCD1 CAMP UGCG EYA1 IFI44 DNPH1 TPPP3 AHR TMPRSS2 DDX60 PTX3 GREM1 TIMM9 ADGRF5 OXTR CXCL8
CLC CBFB NELL1 SERPINA5 PAK1IP1 PTPRN2 GSTT2 TFF1 MARCKS CEACAM6 ENDOD1 MB IFI16 STK39 CSNK1A1 TCN1 PSCA IRF9 PLAC8 MFAP2 MX1 TMEM123 ESRP2 PTPN13 LXN
IFIT3 RSAD2 PIK3C2B G3BP1 WASL LYPD1 CTBP2 ECM1 OAS2 F2R MEIS2 P2RX5 HBD OAS1 REX1BD SPAG16 POGLUT2 EIF5 GOLM1 PLAT CPE RASSF2 TTC39A NR2F2 WLS
PRKACB PLA1A GUCY1B1 TFF3 TRIM14 XAF1 KIF14 MN1 PDE4B SPINK1 TSPAN8 CRK ATP7A PUS7 ATP2A3 SNAPC1 MSMB RGCC BCAM STON1 SLIT2 GPD1L TFAP2C LAPTM5 BMP7
NR2F1 APBB2 NAE1 GMPR PDZD8 PDE4A SPON2 CDC20 CRELD2 ACAT2 IFI44L MYBPC1 ZCCHC2 SLC2A10 LAT2 RARRES2 IFIT1 OAS3 SPRY1 FBP1 RTN2 RET HOXB6 PACSIN3 LST1
OPHN1 CYP51A1 CDK14 HOXB7 PPP2R3C CEACAM5 ISG15 CEACAM8 ZEB1 POLE2 EEF1A2 PTPRE IGFBP4 TPM4 TERF2 CLGN VCAN THBS1 CMTM6 CKAP4 RAB8A ITGAM DPYSL2 ARL4A CCN2
EAF2 HBB JMJD6 MDK ABHD2 RGS4 TYROBP BEX1 PTPRK SFXN1 HERC5 SRGN IFI6 FZD10 ASRGL1 BCAS1 SFRP1 CTSG TOR1A ABCC4 DPYSL3 RCBTB2 ALOX5AP TARP CD52
HERC6 GOLPH3L GAS1 ENC1 ASXL2 SPINK5 RBP1 LAMP5 FMO1 ELANE CACYBP KHDRBS3 FCGR3B HLA-B LMO2 CNN3 ICAM2 MGLL PFAS ARG1 LSM4 CDH2 XPO7 HOXB2 IFI27
ENOPH1 HLA-F DEFA4 LTBP1 F13A1 UBE3B DRAM1 FBN1 TRIB2 LYZ KDELR3 CRABP2 RNASE2 BAG1 CH25H GALNT6 CREB3L1 ITGB2 PHLDA1 SERPINB6 TMEM176B RAD51C CRYM PCLAF VPS28

Down-regulated or lower (246):
ABCG2, ACAA1, ACKR1, ACLY, ADAMTS1, ADGRE1, AGT, AHNAK2, AKAP7, AKR1B1, AKR1B10, AKR1C1, AKR1C2, AKR1C3, ALDH1A1, ALDH2, AMOTL2, AOC1, AP1M2, APOBEC3B, ARF3, ARPP19, ASNS, ASS1, ATF3,
ATP6V1E1, BSG, C3, CA12, CADM1, CALB1, CALB2, CARHSP1, CCL20, CCN1, CCNB1, CCNI, CCR7, CD3D, CD3E, CDH17, CEP70, CFB, CHAC1, CHI3L1, CHI3L2, CHST2, CKB, CLDN1, CLNS1A,
CNOT4, COL11A1, COL5A2, COL6A1, COL6A2, COL9A3, COXFA4L2, CRLF1, CRYAB, CSTB, CTH, CTSB, CTSC, CXCL10, CXCL11, CXCL13, CXCL9, DMTF1, DNAJA3, DSG3, DSP, DSTN, EIF1AY, EIF2S3, EIF3H,
ELMO1, EML3, EPB41L3, EPB41L4B, EPHX1, FABP1, FABP7, FAM3C, FBXO2, FGF9, FGFBP1, FN1, FOSB, FXYD5, G6PD, GABRP, GANAB, GBP1, GCLC, GGT1, GHITM, GJA1, GLA, GNAS, GPER1,
GPM6B, GPX2, GPX3, GRIA2, GSTT1, HEPH, HGF, HIC2, HIRA, HMOX1, HSPA6, HSPB8, HSPG2, ID1, IDO1, IKBKE, IKZF1, IL2RG, IL32, IMPA2, INA, INSIG1, ITGAV, ITM2A, JUP,
KCTD5, KLHL21, KLK10, KMO, KRT14, KRT16, KRT19, KRT5, KRT6A, KRT6B, KRT81, KYNU, LAPTM4B, LGALS2, LGALS3, LRRC15, LSS, LTA4H, LTBP3, LUC7L3, LY75, MAN2A1, MCAM, MED15, MET,
MFGE8, MICALL1, MRPS16, MYT1L, NELL2, NEUROD1, NLRP2, NPIPB3, NPTXR, NPY1R, NRCAM, NRN1, NUP85, OAT, ODC1, OGT, OS9, PAK1, PAPSS1, PCP4, PDZK1IP1, PFKL, PFKP, PFN2, PGAM1,
PGBD5, PGD, PGGHG, PI3, PIK3R1, PKM, PLPP1, PLS3, POLR2I, PRAME, PRDX1, PRKCH, PRKCZ, PROM1, RAD23B, RBP4, REEP5, REG1A, RIMS3, RNF167, RPS4Y1, RPS5, S100A10, S100A2, SCN3A,
SCRG1, SDC4, SEMA4C, SERPINA1, SERPINI1, SFN, SHMT2, SHTN1, SLC20A1, SLC26A2, SLC30A5, SLC38A1, SLPI, SNAP25, SPIB, SPINT2, SST, ST18, STK26, STMN2, STUB1, TBCB, TENM1, TES, TFPI2,
TGFBI, TGFBR2, TM4SF1, TNC, TNFRSF11B, TNS3, TPD52L1, TRAT1, TSC22D1, TSPAN4, TSPAN7, TTC3, UGT2B17, UPP1, UTP14A, VEGFA, VSNL1, VTCN1, WDR1, YWHAZ, ZBED2
